Zfp90 Colorectal Carcinogenesis Stemness GSE121621 1
Homo sapiens, Enrichr library RNAseq Automatic GEO Signatures Human

Study: GSE121621
Set type: genes differentially expressed between conditions of a GEO RNA-seq study

Up-regulated or higher (250):
ABCA12, ABCC2, ABHD10, ACSL5, AHR, AKAP17A, ALOX5, ANKRD20A5P, ANXA10, ARHGEF4, ARL4A, ARMC7, ARSD, ASB6, ASMTL, ASTL, BCL2L11, BLTP2, BMP4, BP-21264C1.1, BSG, C1orf226, C6orf141, CAPN6, CCNB1IP1,
CD55, CDK16, CH507-42P11.8, CHORDC1, CKAP5, CKMT1B, COL18A1, COX6B2, CPLX1, CRAT, CTCF, CYP4F12, CYP4F35P, DAZAP1, DDX3Y, DDX60L, DHRSX, DLX3, DNAJA1, DPYSL3, DROSHA, DUSP1, DUSP4, EIF1, EIF1AY,
EPB41L4A, EPGN, EPHA4, EPPK1, EPS8L3, ERV3-1, ESCO1, ESPL1, ETS2, FA2H, FANCD2, FERMT1, FMC1-LUC7L2, FOSL2, FOXM1, FOXP1, FRMD3, FXYD4, GAA, GAL, GATA2, GSDME, GTF2IRD1, GTPBP6, HAS3,
HNRNPA0, HNRNPL, HPD, HSD17B1, HSPA1B, HSPD1, HTR7, IBTK, ICA1, ID2, ID3, IER5L, IRGQ, JPT1, KCNG1, KCNQ2, KDM1A, KDM5D, KIF21B, KLF12, KLF13, KLF5, KNSTRN, KRR1, KRT10,
KRT10-AS1, KRT13, KRT16, KRT20, KRT80, LAMA2, LGALS3BP, LIPH, LRP1B, LRPPRC, LY6E, MAN1A1, MARCKSL1, MBNL3, MICALL1, MID1, MKI67, MT-ATP6, MT-CO1, MT-CO3, MT-ND1, MT-ND2, MT-ND4, MT-ND4L, MT-ND5,
MT-ND6, MTA1, MTRNR2L1, MTRNR2L12, MTRNR2L8, MXD1, MXRA7, MYBL2, MYH14, NEBL, NECTIN3, NET1, NFKBIA, NLRP2, NT5C3B, NTMT1, OFD1P1Y, OFD1P2Y, OPN3, OR51B4, OSBPL8, OVOL1, P2RX7, PALLD, PAN3,
PARD3B, PARM1, PBX1, PCDH7, PELI2, PHB1P6, PHLDB2, PITPNA, PITPNM1, PITX1, PLCXD1, PLIN4, PLPP3, PLXNA1, POLQ, POLR2A, PPARG, PPP2R3B, PRC1, PRKAA2, PRKY, PROM1, PROM2, PTP4A1, PTP4A2,
PTPRF, PTPRK, PXT1, PYM1, R3HDM2, RANBP1, RBBP8, RESF1, RGS16, RNF43, RP11-241F15.1, RP11-576C2.1, RPS4Y1, RREB1, S100P, SAMD11, SATB1, SEMA3A, SEMA3B, SERINC5, SESN3, SFT2D2, SGPP2, SH3GLB1, SIAE,
SIK1, SLC16A5, SLC23A2, SLC25A6, SLC2A1, SLC2A3, SLC38A10, SLCO3A1, SLIT2, SLPI, SMAD2, SOX4, SRPK1, ST6GALNAC2, STK32A, SULT1A4, SULT1C2, TAF15, TBC1D16, TBX3, TCF3, TCP1, TLN2, TMEM132A, TMEM41A,
TNFRSF9, TNFSF4, TPBG, TRIM28, TRIP13, TSC22D1, TUBA1C, TXLNGY, USP9Y, UTY, VTI1A, WNK1, YLPM1, ZBED1, ZDHHC6, ZFP36L1, ZFP90, ZFY, ZMAT1, ZNF117, ZNF134, ZNF165, ZNF195, ZNF550, ZNF84

Down-regulated or lower (250):
ABTB3, ADGRF1, ADM, AHNAK, AHNAK2, ALCAM, ALDH1A3, ALDH1L2, AMPD3, ANK3, ANXA3, AP3S1, APBB2, ARHGAP29, ARTN, ASAP2, ATOSB, ATP9A, ATXN1, AXL, B3GALT5, BCAR3, BEX4, BHLHE41, BMI1,
BNIP3L, BZW1, CALB2, CALCOCO1, CAMK2D, CAPN1, CAV1, CAV2, CCDC136, CCDC88A, CD109, CDC42EP2, CDC73, CDK6, CEMIP2, CEP290, CERCAM, CERS2, CHST15, CLDN12, CLIP4, CLMN, CMTM6, CMTM7, CNN3,
COL13A1, CPNE8, CRTAP, CUEDC1, CYBRD1, CYTH4, DACT1, DCUN1D4, DGKH, DIP2B, DLG4, DNMBP, DSC3, DUSP5, EHBP1, EIF5B, ELFN2, ELK3, ELOVL6, EMP1, EYA4, EZR, F2RL1, F3, FGD6,
FGF2, FIBCD1, FKBP5, FLNA, FLNC, FRAS1, GALNT12, GALNT5, GDA, GJC1, GLRX2, GPR87, GRB7, GRN, HDAC7, HLTF, HMGA1, HMGA2, HOXA3, HOXA9, HOXB3, HOXB4, HOXB6, HOXB8, HPCAL1,
ICAM1, ICAM5, IFITM2, INAVA, INPP4B, IQGAP1, IRAG1, IRS1, ITGA3, ITGA6, ITGB5, IWS1, KCNK6, KCNN4, KCTD9, KIAA0040, KIRREL1, KLF7, LAMC2, LASP1, LEMD1, LETM2, LGALS1, LIF, LIMA1,
LINC03040, LPP, LTBP3, LYRM7, MAGEB1, MAP3K3, MAPK11, MBOAT2, MCC, MDGA1, MEAK7, MERTK, MFGE8, MGLL, MLPH, MOSMO, MRC2, MSN, MTHFD1, MTMR11, MYEOV, NAMPT, NAMPTP1, NEK7, NFATC2,
NFIB, NGEF, NOA1, NOL4L, NR2F2, NRIP1, NRP1, NT5E, OSBPL10, OSBPL3, PALS1, PAN2, PCDH1, PDE2A, PDE4D, PDGFB, PDGFC, PER2, PHF21A, PIM1, PIP4P2, PLAU, PLIN3, PLOD2, POPDC3,
PPFIBP1, PPL, PPP1R18, PRAME, PRSS8, PSD3, PXDN, PXN, RALGPS2, RAMP1, RBMS2, RBP1, RHOBTB3, RHOC, RNF141, RO60, RUNX1, SAV1, SDC1, SERPINA1, SERPINE1, SFXN3, SH3RF1, SIPA1L3, SKAP2,
SLC1A3, SLC25A37, SLC7A2, SMAD3, SMARCA2, SMIM3, SMURF2, SOX9, SPEG, SQLE, SRGAP1, SRGAP2, SRGAP2B, SSH1, SSPOP, ST3GAL1, STEAP2, STK39, STOM, SUMF2, SUPT5H, SYNE3, SYT1, TACSTD2, TANC1,
TIAM1, TIMP2, TINAGL1, TMEM200A, TMTC2, TNFRSF10D, TNIK, TNS2, TOP1, TOP2B, TRHDE, TRIM8, TRNP1, UBE2L3, UCHL5, UNC13A, USP15, VGF, WDTC1, WWTR1, YPEL5, ZBTB4, ZFR, ZNF467, ZNF608
